# colistin

Organism: Homo sapiens
Source: DSigDB
Evidence: expression signature from Connectivity Map microarrays

Up in MCF7 cells (1):
ZNF652
